Gene list: BRD-K64642496_-666_HT29_24.0_h_40.0_um
Species: Homo sapiens
Database: Harmonizome dataset LINCS L1000 CMAP Signatures of Differentially Expressed Genes for Small Molecules
Set type: small molecule perturbation
Association: gene-small molecule associations by differential expression of gene following small molecule perturbation
Measurement: gene expression by L1000 assay

Increased expression (188):
TRIM2, DNAJC10, NT5E, GAB2, WIPI1, P4HB, GOT1, COL5A2, AKR1C1, GJA1, YPEL5, TMEM39A, CTH, IFRD1, ATF3, DNAJB9, HSPA9, EIF4EBP1, VEGFA, CCPG1, HERPUD1, FHL2, MAP1B, KRT23, SLC31A1,
WARS1, SCGB2A1, CKAP4, HLA-G, DUSP5, GABRP, AARS1, SEL1L, ARFGAP3, ATF4, TRIB3, RHOQ, NFKBIB, SCRG1, GARS1, ISG20, ELANE, LCN2, FKBP11, XAF1, HERC6, LMO4, SLC7A11, PLSCR1, GFPT1,
SAT1, FUT1, DDIT3, IRF9, ACVR1, SLC3A2, SPARCL1, MAN2A1, NUCB2, JAG1, IFITM1, SSR4, CEBPG, SFRP4, CLIC4, CTSL, DDX60, RAP1GAP, HYOU1, IFI6, EDEM1, PCK2, SLC6A14, LAMB3, IGFBP5,
DDIT4, HLA-C, CARS1, RGCC, RAPGEF2, EIF2AK3, IFI35, CXCL5, SQSTM1, RABAC1, LARP6, KRT81, ATF6, AKR1C2, OPTN, EPAS1, RSAD2, MX1, ARF4, MME, PCSK1N, CD55, TRIM22, TMEM45A, FICD,
PLPP3, IFIT3, THBS2, SCGB1D2, TNFAIP6, ARHGEF2, HLA-E, SLC7A5, LPAR6, IFI44L, UGDH, KYNU, CREB3L2, SLC35B1, ARMCX3, CAST, PSENEN, AKR1B10, PRSS8, AZGP1, H2AC6, TARS1, SYNE3, SH3GLB1, EDN3,
HBB, TCEA1, HSPA5, NFIL3, IL1R1, ISG15, WDR45, SARS1, MX2, IFIT1, UBE2L6, LIPA, OAS1, NIBAN1, SEC61B, SNAI2, XBP1, HSPA13, TRAM1, PHLDA2, MANF, PHLDA1, HMOX1, IFI16, HLA-B,
MFAP5, CA1, DNAJC3, FKBP14, SRP19, FNDC3A, RIOK3, EIF5, STAT1, OAS3, ASNS, S100P, GLRX, SRGN, OAS2, LAMP2, 1060P11.3, TSC22D3, GTPBP2, SEC24D, NUPR1, SLC33A1, GRB10, INHBE, YARS1,
MUC5B, XPOT, MARS1, EDEM2, PSAT1, MAP1LC3B, CD74, CDKN1A, IFI44, MIR22HG, IFI27, PPP1R15A, TIMP1

Decreased expression (217):
ACACB, ACYP1, ANP32A, ARHGDIB, ARL6IP1, ASF1B, ASPM, ATAD2, ATF5, ATP8A1, AURKA, AURKB, B3GNT1, BACE2, BARD1, BID, BIRC5, BLM, BMP4, BUB1, C7, CA9, CBX1, CCNA2, CCNE2,
CD8A, CDC25A, CDC45, CDC6, CDC7, CDCA3, CDCA4, CDCA8, CDH2, CDK1, CDKN2C, CDKN3, CDT1, CENPA, CENPE, CENPF, CENPM, CENPN, CENPU, CEP55, CHAF1A, CHEK2, CKAP2, CSE1L, CTNNAL1,
CYB5A, DCK, DDB2, DEK, DHFR, DLGAP5, DNA2, DNAJC9, DONSON, DSCC1, DTL, DTYMK, DUT, E2F8, EXO1, EXOSC9, F2R, FABP5, FAM111A, FANCG, FANCI, FBP1, FBXO5, FEN1, FGFR3,
FOXM1, GATA2, GATM, GINS1, GINS2, GTSE1, H2AX, HADH, HELLS, HES1, HJURP, HMGB1, HMGB2, HMGCS2, HMGN3, HMMR, HNRNPA2B1, HOXC6, HPRT1, HS3ST1, HSPB1, IARS2, ICMT, ID1, IMPA2,
KIF11, KIF14, KIF15, KIF18B, KIF20A, KIF23, KIF2C, KIF4A, KIFC1, LEPR, LIG1, LMNB1, LOXL1, LPCAT1, LSM6, MAD2L1, MAGEA3, MARCKSL1, MCAM, MCM10, MCM2, MCM3, MCM4, MCM5, MCM6,
MCM7, MELK, MIS18A, MKI67, MSH2, MSH6, MTARC1, MTHFD1, MYBL2, NASP, NCAPD3, NCAPG, NCAPG2, NCAPH, NDC80, NEK2, NFIB, NUDT1, NUP210, NUP93, NUSAP1, OIP5, PAICS, PBK, PCLAF,
PCNA, PIMREG, PLK1, PLK4, POLA1, POLA2, POLE, POLE2, PPIF, PRC1, PRIM1, PRKAR2B, PSRC1, PTMA, PTTG1, PXMP2, RAD51, RELN, RFC2, RFC3, RFC5, RGS2, RMI1, RNASEH2A, RPA1,
RPA3, RRM1, RRM2, SAC3D1, SEPTIN11, SHMT1, SKP2, SMC2, SMC4, SNRPD1, SORL1, SPC25, SRSF1, SRSF6, STMN1, TACC3, TAF15, TBC1D4, TFDP1, TFRC, TIMELESS, TK1, TMEM109, TMEM97, TMPO,
TMSB15A, TOP2A, TPX2, TRIM24, TRIP13, TSEN2, TTK, TUBB, TUBB4B, TYMS, TYRP1, UBE2C, UBR7, UNG, VRK1, ZWILCH, ZWINT
